# GSE91383 0 V 1 TRASTUZUMAB HUMAN

Organism: Homo sapiens
Source: Enrichr library RummaGEO DrugPerturbations 2025
Set type: genes differentially expressed after treatment with a drug or compound
Resource: https://rummageo.com/

Down-regulated or lower (6):
- MUC15 (mucin 15, cell surface associated)
- PHLDA1 (pleckstrin homology like domain family A member 1)
- MAJIN (membrane anchored junction protein)
- EGR1 (early growth response 1)
- RNF183 (ring finger protein 183)
- SREBF1 (sterol regulatory element binding transcription factor 1)

Study: GSE91383
